Gene set: Nup98-Hoxa10Hd Efficiently Preserves Feeder-Free GSE118809 1
Species: Mus musculus
Database: Enrichr library RNAseq Automatic GEO Signatures Mouse
Study: GSE118809
Set type: genes differentially expressed between conditions of a GEO RNA-seq study

Up-regulated or higher (250):
Tuba8, Sell, Cdca2, Pck2, Runx3, Asf1b, Kif11, Shcbp1, Dut, Slc43a3, Pimreg, Kif20a, Mki67, Tubb5, Rnf213, Elavl1, Oas1g, Lig1, Itga2b, Iigp1, Arhgef39, F2rl2, Plk1, Stat1, Mcm3,
Atad5, Tent5a, Septin11, Nup85, Aspm, Nmral1, Mcm7, Psrc1, Adamts10, Mcm10, Arhgap19, Cdk6, Cdk2ap1, Fen1, Ifi27, H2-DMa, Dlgap5, Ccnb1, Dtl, H2-Ob, Ufsp1, Ncapd3, Ezh2, Stmn1, Espl1,
Jpt1, Brca1, Syk, Mns1, Rgs1, Pf4, Pmf1, Ms4a6b, Nsl1, Clspn, Spc24, Oas2, Cenpo, Suv39h1, Robo3, Atp13a1, Pcna, Adar, Ska3, Usp18, Slc14a1, Lhfpl2, Tmem131l, Nek2, Oas1a,
Hjurp, Cdca3, Cdc45, Nup210, Ncapd2, Arhgap11a, Rrm1, Spns3, Mfsd2b, Cks1b, Epor, Nusap1, Slc22a3, Itgb2, Pbk, Tap1, Atad2, Ahcy, Nudt5, Lrwd1, Cd37, Ndc80, Ifi213, BC030867, Pde10a,
Tfdp1, Gna15, Psmb9, Fbxo5, Tyms, Serpinb1a, Rnf26, Etv5, Rfc2, Ache, Zwilch, Mcm2, Ckap2l, Ckap5, Fam117a, Cep55, Cdk2, Wdhd1, Mx1, H2ax, Cenpf, H2-T23, Il12a, H2-Q7, Cenpn,
Slbp, Mad2l1, Knstrn, Nt5dc2, Ncaph, Mcrs1, BC017643, Dnmt1, Foxm1, Birc5, Vim, Hmgb2, Ckap2, Cenph, Gmfg, Bora, Sla, Depdc1a, Irf7, Gata1, Slc33a2, Incenp, Anapc15, Mybl2, Acap3,
Neil3, Ggt5, Psat1, Bub1b, Tgtp2, Arhgap30, Spag5, Kif22, Kpna2, Saxo6, Tpx2, E2f8, Hmmr, Ccnf, Esco2, Dna2, Pclaf, Pitpnc1, Sva, Irf9, Rbl1, Zgrf1, Narf, Gnb4, Exo1,
Ube2c, Prc1, Ccnb2, Pkmyt1, Ctss, Cip2a, Ifi47, Anxa2, Rnf144a, Fyb1, Plac8, Tuba1b, Fignl1, Unc119, Cdc20, Anln, Prim1, Serpine2, Nuf2, Acap1, Marf1, Rad54b, Gem, Tmpo, Kntc1,
Glt8d2, F2r, Bub1, Ccna2, H2az2, Ankle1, Rad51ap1, Ddx39b, Ccp110, Cdt1, Hinfp, H2-Ab1, Igtp, Cenpa, Tedc1, Top2a, Cdca8, Mxd3, Lgals9, Racgap1, Cdkn2c, Oas3, Tk1, H2az1, Ncapg,
Fzr1, Mcm6, Cst7, Ly6a, Cdk1, Ticrr, Fbxl6, Pola2, Ass1, Nkg7, Pold1, Mcm5, Gnb2, Gpsm2, H2-Eb1, Mis18bp1, Dck, Irgm2, Aurkb, Pdcd4, Iqgap3, Thoc6, Cxcl10, Cdca5, Cks2

Down-regulated or lower (250):
Clec7a Dusp2 Tcte2 mt-Cytb Gm2830 Rpl37 Mrpl23 Rps28 Pdzk1ip1 mt-Co2 Alcam mt-Nd5 mt-Nd1 Cdcp1 Rps29 Rpl36a-ps2 Snn H3f3b Map4k3 Plcg2 Rsph9 Bex1 Cep19 Coq8a Rpl7
Hspb8 Rpl38 Maff mt-Nd4 Rps21 Rpl26 S100a4 Clca3a1 Nudt10 Plxdc2 Gm15500 Nrg4 Lhcgr Laptm4b Plcl1 H1f2 Tpd52l1 Skint3 Rpl37rt Maged1 mt-Nd6 Jun Rorc Fkbp1a mt-Co3
Dock6 D630039A03Rik Fnbp1l Epb41l4b Armcx4 Neo1 Ikzf4 Klf9 Egr1 Nudt11 Dkkl1 Map3k9 Fmnl2 Tox Veph1 mt-Co1 Ubl7 Pkhd1l1 Rpl23 Plxnb2 Rpl37a mt-Atp8 Ptger4 mt-Nd3 Pfdn5
Gimap6 Procr Fam171a1 Dusp18 Enpp5 Id2 Slc17a8 Ablim1 Itsn1 Dync2li1 Dusp5 Cracd Fos Prdm11 Ccdc136 Ankrd63 Srsf5 H2bc4 AA986860 Cldn5 Fcer1g Hoxa5 Ier2 Lst1 Bmp8a
Klf6 Ctsl Tinagl1 Hif3a Rpl39 Socs2 Chil5 Lima1 Efna1 Dcaf12l1 Rpl30 Ccn3 ADSS AC152063.15 Ptp4a1 Sla2 Sqor Igf2bp2 Igf2 Igf1 Aplp2 Nsa2 Cd38 Klrb1c Gda
Jam3 Gimap5 Sdc4 Smtnl1 Gm9794 Fads3 Rps4x Atf4 Eif4a2 Gnai3 Shisa9 Rpl35rt Dnajb9 Zfp979 Rps3a1 Lbhd2 Zfp975 Gng11 Pnrc1 Acox2 Net1 Tns2 Rtkn Irf6 Sult1a1
mt-Atp6 Rdh10 Cish Ehd3 Klhl4 Ninj1 Rhob H2ac19 Ncoa7 Gm9843 Cbx6 Prom2 Evc2 Gm28661 Rpl13 Pde9a B4galt4 Gm28437 Zfp268 Ppp1r15a Ifitm7 Xdh Myh10 Mylk Rps25
Card10 Ccl3 Rpl21 Ccdc112 Col16a1 Smarcd3 Enah Mycn Fgd5 Bdh2 Matn2 mt-Nd2 Glul Cd24a Mpl Rpl31-ps8 Gm11346 Trim47 Dsg2 Pcmtd1 Nr1d2 Zfp36l2 Ldhb Pcp4l1 Clec1a
Clu Npdc1 Rps15a Pik3r1 Rpl36a Rpl35 Eid1 Cd63 Ndn Lrrc51 Pdgfc Borcs7 Nabp1 Vdr Cpne8 Adhfe1 Tgm2 Cracr2b Pygm Zfand5 Ifitm1 Emcn Fut8 Pde2a Mctp1
Fosb Rpl22l1 Junb Klf4 Sgsm1 Tpd52 Rps27 Art4 Tmem176a Cldn12 Rpl23a Rab11fip5 Ddx3y Ftl1 Trib3 Dusp1 Arrdc4 Ncam2 Clec12b Vwf Ghr Mllt3 Timp3 Zfp36 Zfp286
